# Progesterone-11.3 mg/kg in Corn Oil-Rat-Liver-0.25d

Organism: Rattus norvegicus
Source: Enrichr library DrugMatrix
Set type: genes differentially expressed in rat or human cells and tissues after a compound
Resource: https://ntp.niehs.nih.gov/drugmatrix/

Up-regulated or higher (311):
Rcl1 Ca5a Calm2 Txnip Churc1 Grpel1 Mrpl28 Rps6 Mrpl18 Sod1 Naxe Mat2b Slc25a3 Rps15 Scoc Cited4 Iah1 Coa4 Timm13 Pnp Eif2s2 P4ha2 Armc10 Timm8a1 Egfr
St3gal6 Esd Degs1 Mrpl16 RGD1564906 Nr0b2 RGD1561181 Bzw1 Mtarc2 Pcsk6 Tnfrsf9 Acadl Tomm22 Ywhah Cops4 Cept1 Ces1c Atp5mc3 Klf15 Atp5po Cpt1a Usp2 Cyp2c6 Ugp2 Prodh2
Orm1 Hexa Atp5pb Zfand6 Slc4a4 Rps17 RT1-Da Rbp1 C1qa Lamp1 Actl6a Clpp Pfkfb1 Rps20 Ndufb8 Pbld1 Il6r Mrpl41 Atp1b1 Ipo7 Acsl4 Eif4a1 Arrdc2 Ndufb11 Pkdcc
Cideb Mrps33 Vdac2 Rraga Coq3 Slc37a4 Pah Gda Cops9 Fth1 Pxmp2 Fmc1 Rab29 Igfbp2 Tm4sf4 Hadh Hadhb Vps29 Lyplal1 Rps8 Hmgcr Gc Psma5 Plaat3 Rps11
Prdx2 Acadvl Selenop Cnppd1 Nlgn2 Selenbp1 Wtap LOC679725 Ndufb5 Enpp2 Rps10 Npm1 Mcee Naxd RGD1563521 Rnaset2 Usp3 Polg2 Fmo1 Mrps35 Erlin1 Bsg Nedd8 Rsl1d1 Snw1
Cd14 Rpl12 Hspa8 Btf3 Ran Itih4 Tbca Msrb1 Amacr Atp6v0b Akr1d1 Nr1i2 Araf Timm10 Hspe1 Alad Fem1b Itpa Serpina3c Glyatl2 Micos10 Plau Tcp1 Klkb1 Akr1c14
Cxcl12 Dus1l Atp5mc2 Sdhb Gsta3 Cd1d1 Rnls Creg1 Rpl10a Pgam1 Use1 Itih3 Hsbp1 Mrps16 Ppp1r3c Slc40a1 Mtch2 Glul Pck1 Acadm Cdc42 Eef1b2 Alb Sult2a1 Farsb
Tsku Adh1c Srsf5 Agt Nudt21 Csde1 Dctpp1 Pxmp4 Ctss Hao2 Babam2 Mpc1 Nupr1 Psmg1 Pts Spcs3 Tmem126a Eif4e2 Ppp2r5e Tmem14c Zfp354a Pccb C9 Urah Sert1
Gck Decr1 Vps36 Eif3h Nudt4 Nubp1 Hnrnpf Rpl32 Emc3 Rps3a C1h11orf58 Pfdn5 Sar1b Klf9 Bri3 Pfdn1 Cdo1 Hp Psma6 Psmd4 Selenow Copb2 Atraid Bet1 Tmem256
Cul3 Atp6v1c1 Utp3 Ahcy Mrps23 Sec11a Ca3 Phb2 Fcna Psmd6 Plpp3 Hprt1 C1qc Uqcrh Tyrobp Apoa1 Eif2s1 Ephx2 Rack1 Ptgr1 Rpl21 Sds Rpl10 Hoga1 Sult1e1
Mrpl9 Scp2 Atp6v1h Gnpnat1 Rpl18 Uso1 Bcas2 Dynll1 Rheb Pnpla2 Jtb Apoe Gadd45gip1 Slc2a2 Prph Arpc1a Phpt1 Zfp330 Cox14 Serp1 Rbm39 Tmem147 Ndufa10l1 Fkbp11 Rarres2
Mgst1 Mrps7 Mfsd2a Avpr1a Dcxr Mrps24 Nit2 Zfp189 Lmbrd1 Puf60 Hnrnpk Mogs Fabp7 Psmb7 Wdr12 Nsa2 Lars1 Ttc1 Dbil5 Rbbp7 Gar1 Osbpl9 Retreg1 Fam98a Herpud1
Uxt Pigr Rpl6 Popdc2 Urod Cstb Gys2 Rps19 Baat Eif3g Mrpl17

Down-regulated or lower (289):
Ndufs7, Ctdsp1, Cyp8b1, Dstn, Gstt3, Ssr2, Fzd5, Ctsc, Idi1, Cisd1, Vtn, Cyp2c11, Comt, RGD1565157, Cfi, Nme3, Dynll2, Acly, Dnajc3, Ltap1, Kank1, Lrp1, Akr1a1, Pklr, Csad,
As3mt, Nfe2l2, Myd88, Tmem53, Akap4, Tent2, Hsd17b10, Nedd4, Pyroxd2, Acaa2, Arf5, Tprg1l, Pdia4, Lgals8, Hspa5, Cyp4f6, Tspan31, Oaf, Plg, Eef2, Retsat, Arg1, Sc5d, Haao, Ppa1,
Mxd4, Ebp, Khk, Cyp2c22, Ugt2b15, Tst, Btbd2, Suclg1, Grhpr, Fbxw5, Ctsh, Cyp7a1, Ube2f, Adtrp, Map2k5, Aldh3a2, Selenof, Hmga2, Pnrc1, Taldo1, Cavin3, Cycs, Ndufs2, Smco4, Lipc,
Bkgd, Gsta2, LOC120101643, Smad5, Cp, C13h1orf115, Hypk, Gjb1, Mvd, Plin3, Dgat2, Sumo3, Gadd45a, Pttg1ip, Gclm, Mrps5, Cyp51, Tsen34, Atp5mc1, Plbd2, Serpina11, Sdhd, Stard10, Pgrmc2, Dhrs3,
Rnf130, Rpl23, Ndufb10, Tmem176a, Msmo1, Cth, Lhfpl3, Sult1a1, Reln, Lamp2, Slc10a1, Gucy1b2, Acad8, Cyp2f4, Crym, Prdx1, Ghdc, Ilk, Ninj1, Ddc, Cyp3a23-3a1, Kdelr1, Npepl1, Rab6a, Etfb,
Ethe1, Osgin1, Sigmar1, Ephx1, Acss2, Fgb, Pecr, Serpina3m, Cpped1, Nnt, Apoc1, Ubxn6, Clpx, Serping1, Dusp2, Fabp1, Vegfa, Tmed9, UGT1A6, Rai14, Dnpep, Slpi, Cd74, Pabir1, Slc22a18,
Notch2, Nme2, Ldhal1, Depp1, Smim14, Slco2b1, Vkorc1, Fahd2a, Furin, Phlda3, Atp5f1a, Cdip1, Pgrmc1, Aox1, Nomo1, Wfdc2, Hsd17b6, Ankrd13c, G6pc1, Rrp7a, Dhtkd1, Rbm8a, C4bpa, Akr7a3, Slc25a25,
Asgr1, Lcat, Rbm25l1, Rpl39, Nipsnap3a, Azgp1, Cyb5a, C1s, Ammecr1l, Vps51, Mgat4b, Myh9, Prelid1, Tcea3, Ehd1, Katnbl1, P4hb, Tmbim6, Ibsp, Eci3, Isca2, Psme2, Gldc, Optn, Smpdl3a,
Mdh2, Cebpa, Fmo5, Tmed7, Crot, Ptpa, Cdv3l1, Aifm1, Srd5a1, Tln2, Fads1, Sod2, Ndufa3, Npc2, Ftcd, Gstm1, G0s2, Stap2, Hrg, Gamt, Abcb11, Acsl1, Dab2ip, Hspb8, Pdia3,
F10, Pgap6, Adra2b, Slc38a3, SULT1C1, Arhgef19, Amfr, Swi5, Mpnd, Tacr1, Rpsa, Shmt2, Tln1, Kcna2, Tmem150a, Spon2, Nr1h4, Zfp36l1, Acyp1, Sdc2, Cops6, Macrod1, Gabarap, HSD3B, Xirp1,
Slc19a2, Bckdhb, Cd302, Stac3, Hacl1, Scarb1, Upb1, Hmgcs1, Slc25a10, Cmbl, Asic3, Ndufv2, Pitpnb, Prodh1, Cpb2, Tsc22d1, Rnasek, Cyp3a18, Enpp3, Cyp2e1, Gbe1, Carhsp1, Ldha, Csrp1, Fetub,
Uqcrc2, Wbp1l, Tram1, Mif, Mtarc1, Apoa2, Ndufb7, Fasn, Reep6, Hhex, Pon1, Dhrs1, C3, Sypl1
